# CPC006 A375 6H-pp-110-22.2

Organism: Homo sapiens
Source: Enrichr library LINCS L1000 Chem Pert
Set type: genes differentially expressed after treatment with a drug or compound
Resource: https://clue.io/

Up-regulated or higher (30):
CYTH2, ARFGEF1, MAP2K2, GNG5, DIAPH1, FAH, TPI1, MEIS3P1, CTSL, HACD3, NR3C1, LSM14A, DUSP22, ANAPC5, FOXM1, MOCS2, NCR3, ETV2, GLO1, SIGLEC8, FTSJ1, KLHL20, IGF1R, CSNK1A1, ARID4B,
CBLL1, MARS1, VCL, H3C3, NBR1

Down-regulated or lower (79):
COX15 BSPRY SGF29 NREP LAMA3 FAM149B1 HNRNPH2 CHMP6 CAPN10 AKR1B1 HLA-DQB1 BZW1 PLS1 ARHGDIA ATG4B CACNB1 CDC40 GPAA1 EIF4E2 AP1M2 CNPY2 INF2 CHD8 CCR9 ARHGAP35
HTT DICER1 CARMIL1 EN1 ADAMTS7 PTK2B LINC01565 CDKN2D CTNNA2 SMNDC1 ACTG1 ANXA11 CHAT DAG1 HNRNPAB INPP1 AQP1 TEDC2 HSPH1 ARL1 APPBP2 EED GAPDH GRM2 SH3BP5
AAGAB FNBP1 MAPKAPK5-AS1 AKT1 GABRR2 FXYD5 ELP5 COL18A1 CHPF2 BRD3 FMO2 BATF HLA-DMA BCR GTF3C2 C2 CEP131 CALU CHMP1B KIF14 BCLAF1 CENPS GP2 ZNF586 COL11A2
MELK ARHGAP25 PHGDH DDX18
